Organism: Rattus norvegicus
Source: Enrichr library DrugMatrix
Set type: genes differentially expressed in rat or human cells and tissues after a compound
Resource: https://ntp.niehs.nih.gov/drugmatrix/

Up-regulated or higher (286):
Flna, Pfdn5, Hmgn1, Tac1, Eif5, Vamp5, Mal2, Pitpnb, Psmb10, Mpnd, Baz1b, Cpa1, ELA2, Selenof, Itprid2, Ccl6, Snw1, Nifk, Fndc3a, Rhoc, Nfe2l2, Hpgd, Anxa1, Slc13a2, Ccl11,
Glul, Jam2, Atp6ap2, Rpl39, Thap3, Sub1, Herpud1, Hprt1, Cops4, Rpsa, Cipc, Enpep, Eif4g2, Fabp2, Pecr, LOC679725, Ttc13, Rexo2, Cyb5a, Pmp22, Cldn7, Col4a5, Cnn1, Htra1, Ppp1r12c,
Col4a1, Scoc, B3GNT1, Cpb1, Hrg, S100a16, Gpx3, Slc12a2, Scn4a, C1qa, Pigu, Vps29, Ccdc47, Cdh17, Sf3b2, Cndp1, Hnrnpm, Lsm5, Skap2, Mgst1, Racgap1, Rarres2, Kgd4, Phb2, Gp2,
Rheb, Vim, Acsl4, Pgm5, Txn1, Emc3, Amy2-ps2, Comt, Rbis, Arl2bp, Ywhah, Hmga2, Tns1, Clic2, Wdr13, Pnrc2, Zfp36l1, Tbca, Sar1b, Hspa8, Srsf11, Laptm4b, Tpm2, Pla2g1b, Cdc50a,
Ube2z, Rbm17, Erlin1, Fmo5, Muc17, Stt3b, Slc25a36, Rpl21, Slc5a1, Minpp1, Tsen34, Immt, Adora3, Ccni, Smad4, Sparcl1, Acta2, Comtd1, Cox7a2l, Jade1, Zmat2, Cyp4b1, Ubl3, Sparc, Sqor,
Pdia3, C1qc, Bcas2, Klc4, Anp32e, Pdlim3, Dync1i2, Ppp1cb, Ddx27, Smtn, Fhl1, Sh3bgr, Actl6a, Bkgd, Fads3, Tyrobp, Scn7a, Nudt21, Tmem50a, Postn, Nlgn2, Dync1li2, Bzw2, Pbld1, Lage3,
Yrdc, Cisd1, Mat2b, Tspan3, Ndufb11, Col6a3, Prpf39, Pole4, Ddx54, Gnb1, Ctrl, Ppm1a, Slc15a1, Vps51, Tardbp, Zfx, Tmpo, Inhbe, Tmem176a, Ndrg1, Mrpl9, Tspan8, Psmd4, Serbp1, Top1,
Prkci, Ankrd10, Myh11, Myadm, Sft2d1, Marcks, Rbpms, Rpl23, Banf1, Glod5, Gnptg, H1f0, Wapl, Casp7, Dlat, Kifc1, Vdac2, Cela1, Tes, Itpa, Dram2, Aldh3a2, Btf3, Dnaja2, Uba2,
Dennd6a, Canx, Rpl12, Serp1, Pcbp1, Arf4, Gal, Tmed7, Degs1, Ahcy, Pyroxd2, Tceal9, Rassf5, Pgap6, Slc2a5, Prps1, Tagln, Rnf128, Rps20, Hopx, Dlg1, Atp5mc3, Adprs, Atp1b1, Hbs1l,
Sdf2l1, Rfx7, Tacr1, Zfand6, Akr1c14, Clps, Fkbp11, Itm2c, Ctla2a, Slc2a2, Sycn, Dpp7, Cul3, Mcrip2, Atg101, Camk2b, Tppp3, Prdx4, Cops9, Txnip, Pabir1, Cavin3, Ube2b, Mpc1, Cavin2,
Ppa1, LOC690109, Alas1, HIAT1, Uqcrc2, Dnajc15, Nap1l4, Haus4, Mrpl28, Tmod3, LOC685548, Epcam, Sctr, Tnc, Selenop, Gdi2, Chst10, Ankmy2, Ndufa5, Tm4sf4, LOC120101643, Clk4, Atp6v0b, Plod2, Nptxr,
Csrp1, Cmpk1, Pck1, Ece1, Sert1, Dynll1, Rbm3, Gmfg, Cav1, Mmp2, Tspan12

Down-regulated or lower (314):
Etfb, C13h1orf115, Lgals3bp, Pgk1, Slc39a4, Cs, Fabp1, Wdr1, Rps5, Unc5a, Hypk, Gpx2, Scnm1, Upp1, Camk2n1, Kmt2b, Slc6a4, Rnaset2, Atp2b1, Micos10, Atp5pb, Faap24, Sec31a, Rnf10, Amigo3,
Atp5f1c, Ephx2, S100g, Rrp7a, Ucp2, RT1-Da, Ptgr1, Plec, Hand1, Stap2, Tuba1b, Rnpep, Acads, Cd74, Akr7a3, Oxsr1, Acaa2, Areg, Ran, Tagln2, RT1-DMa, Tpt1, Cib1, Afg3l2, Rab5if,
Ndufa3, Wdr83os, Rpl6, Nop10, Ndufs2, Hdac1, Sdhd, Chchd3, Ndufb7, Hsd17b2, Lgals3, Ndufs6, Psmc1, Abhd6, Nqo1, P4hb, Slc40a1, Apoa1, Acadl, Gstp1, Ripk3, Ndufb10, Cyb5b, Rps6, Ttn,
Fgfr2, Sod1, Clta, RGD1565157, Psmb4, Mrps5, Eef2, Serf2, Eif4e2, Ces1e, Enpp3, Adh1c, Rpl29, Akr1a1, Os9, Dhrs11, Tmed10, Prelid1, Zg16, Sgta, Apeh, Myh9, Lrpprc, Atp5mc2, Pet100,
Ybx1, Exoc3l4, Atp5po, Cisd3, Anapc2, Cox5a, Klf4, Rack1, Adtrp, Ap2m1, Etnk1, Atp5f1a, Crat, Rps3a, Agpat2, Trpv6, Slc22a18, Muc2, Dgat1, Nherf1, Gars1, Atp5mf, Cyp4f6, Rtcb, Pmm2,
Gamt, Sulf2, Coa5, Naaa, Taldo1, Agrn, Hadh, Rpl10, Eci3, Snrpel1, Lamp2, Gabarap, Cfl1, Pias1, Bag6, Fam98b, Rpl32, Dnpep, Sec23b, Atp5f1d, Cyp17a1, Fibp, Cldn3, Ugdh, Reep6,
Pde6d, Sdf4, Plcg1, Ldhal1, Cox7b, Ak2, Zfp644, Abcb10, As3mt, Mpp1, Rab8b, Tmbim6, B3gnt7, Napa, Cdhr5, Aldh18a1, LOC366772, Mrpl17, Popdc2, Ctss, Abcc6, Shmt2, Ibsp, Prdx1, Copz1,
Frk, Ugp2, Ndufs7, Rps8, Slc4a4, Papss2, Chgb, Pycard, Pnp, Ldhd, Cgref1, Tgoln2, Ndufv2, Pklr, Vkorc1, Scarb1, Mdh2, Cdc50b, Kti12, Eif2s2, Trim2, Nop53, Mrpl11, Akr1b15, RGD1564906,
Rpl10a, Kcna2, Kdelr1, Lgals2, UGT1A6, Nme2, Wdfy1, Arf5, Nomo1, Ostf1, Prpsap2, Katnbl1, Plaat3, Si, Cggbp1, Muc13, Cr1l, Agpat1, Ptpa, Heph, Retsat, Rpia, Stat3, Ndufb5, Ifngr1,
Wbp1l, Dpp4, Slc25a3, Rps17, Ewsr1, Fh, Jtb, Ghdc, S100a10, Ciao2a, Rnf7, C1qbp, Ctnnbl1, Uqcrh, Prdx2, Sdhb, Apobec1, Tln1, Ca2, Pdlim1, Ak3, Ldha, Ankrd13c, Jchain, Bpnt1,
Smim7, Acox1, Tmem256, Cycs, Timm17a, Zfp638, Mrpl27, LOC100910973, Cldnd1, Irf2bpl, Plac8, Furin, Sult2b1, Prr13, Fam120a, Itgb4, Vdac3, Espn, Mrpl18, Med24, Psme2, Kdelr2, Eif4a1, Son, Gpcpd1,
Cope, Pts, Ddx39a, Atp5mc1, Acp5, Rps7-ps20, Prxl2b, Dsp, Vmp1, RGD1561181, Gda, Rpl35a, Casp1, Polr2f, Cltc, Rrbp1, Dyrk2, Ada, Vrk3, Cds1, Hspe1, Hmgb1, Ghrl, Tmem97, Prap1,
Thap4, Gsta2, Zfp36, Lad1, Rps15, Slc9a3, Fth1, Add3, Copa, Fam162a, Psme1, Lcp1, Psma5, Edf1

Gene set: Ondansetron-84 mg/kg in Water-Rat-Intestine-1d
